CA-23-BW20_0.1uM
Homo sapiens, Harmonizome dataset NIBR DRUG-seq U2OS MoA Box Gene Expression Profiles

Dose=0.1uM, {1-[(5-Chloro-2,4-dimethoxy-phenylcarbamoyl)-methyl]-2,4-dioxo-1,4-dihydro-2H-quinazolin-3-yl}-acetic acid, S1PR2 antagonist targeting S1PR2 (Novartis, 24896589)

Link: https://pubchem.ncbi.nlm.nih.gov/compound/24896589
Set type: drug perturbation
Association: gene-drug perturbation associations by differential expression of gene following drug perturbation
Measurement: gene expression by RNA-seq

Increased expression (18):
SNU13, LMNA, TIMM8B, MRPS21, THOC6, TRAP1, RBM3, RPS28, RHOG, ATP5F1E, COX8A, S100A6, RPS11, RPS19, ACAP1, S100A2, CD63, FKBP1A

Decreased expression (45):
- LRP10 (LDL receptor related protein 10)
- SLC1A4 (solute carrier family 1 member 4)
- SLPI (secretory leukocyte peptidase inhibitor)
- NDRG1 (N-myc downstream regulated 1)
- DNAJC5 (DnaJ heat shock protein family (Hsp40) member C5)
- GPKOW (G-patch domain and KOW motifs)
- GOLGA2 (golgin A2)
- DHRS2 (dehydrogenase/reductase 2)
- MMP2 (matrix metallopeptidase 2)
- DNAJA3 (DnaJ heat shock protein family (Hsp40) member A3)
- FOSL2 (FOS like 2, AP-1 transcription factor subunit)
- ZNF410 (zinc finger protein 410)
- LAMB3 (laminin subunit beta 3)
- SYVN1 (synoviolin 1)
- LAMC1 (laminin subunit gamma 1)
- NDUFA12 (NADH:ubiquinone oxidoreductase subunit A12)
- CMTR1 (cap methyltransferase 1)
- SUV39H1 (SUV39H1 histone lysine methyltransferase)
- CLU (clusterin)
- ATP5F1B (ATP synthase F1 subunit beta)
- RBCK1 (RANBP2-type and C3HC4-type zinc finger containing 1)
- CRLS1 (cardiolipin synthase 1)
- ATRIP (ATR interacting protein)
- YBX3 (Y-box binding protein 3)
- UBE2D2 (ubiquitin conjugating enzyme E2 D2)
- RAB21 (RAB21, member RAS oncogene family)
- FAM156B (family with sequence similarity 156 member B)
- EPHB2 (EPH receptor B2)
- RPIA (ribose 5-phosphate isomerase A)
- GMPPA (GDP-mannose pyrophosphorylase A)
- GLYAT (glycine-N-acyltransferase)
- ATP13A2 (ATPase cation transporting 13A2)
- UAP1 (UDP-N-acetylglucosamine pyrophosphorylase 1)
- RPN1 (ribophorin I)
- HSPA8 (heat shock protein family A (Hsp70) member 8)
- NDC1 (NDC1 transmembrane nucleoporin)
- ZNF83 (zinc finger protein 83)
- PRAME (PRAME nuclear receptor transcriptional regulator)
- AFTPH (aftiphilin)
- CERS4 (ceramide synthase 4)
- CAPN1 (calpain 1)
- AMFR (autocrine motility factor receptor)
- KIRREL1 (kirre like nephrin family adhesion molecule 1)
- SH3GLB1 (SH3 domain containing GRB2 like, endophilin B1)
- KPTN (kaptin, actin binding protein)
